Organism: Homo sapiens
Source: Harmonizome dataset DeepCoverMOA Drug Mechanisms of Action
Set type: drug perturbation
Association: gene-small molecule associations by differential expression of gene following small molecule perturbation
Measurement: protein expression by mass spectrometry

High expression (99):
OSGIN1, HMOX1, FTL, CYP4F11, SRXN1, GCLM, ABHD4, NFE2L2, SLC7A11, ABCB6, HKDC1, AKR1C2, MAP2, GCLC, IFRD1, CBR1, CA8, DNAJB4, ARHGEF26, GDF15, TXNRD1, GULP1, NDEL1, NQO1, CBR3,
NAV3, CTSL, NAV2, GSR, TAGLN, HECW1, ALAS1, DUSP5, FTH1, NUMBL, TGFB1, UGDH, BAG3, TRIM15, H2AC18, LRP12, GPC1, DNAJA4, TACSTD2, ASF1A, PIR, IL27RA, CLIP4, ADAM17, LRP8,
CTSV, CHAC1, HSPA1A, SLC6A6, STX1A, RAP1GAP, ME1, ZRANB1, RND3, TRIM16, AURKA, LRRIQ1, HSPA6, TRAF5, TROAP, CREBZF, CLU, MYL9, STYK1, CCN1, BAHCC1, LRP10, UBE2E2, SERPINE1, STK17A,
PCNX1, TSPYL2, SLC20A2, AIFM2, GLA, B4GALNT1, PTPN21, SRC, KCTD5, DNAJB12, FBXO30, SQSTM1, KCNAB1, HTATIP2, TMEM184A, G6PD, ABHD3, REPS2, AKIRIN2, SH3RF2, RBMS1, SERPINB8, KCTD21, FGF19

Low expression (100):
- DES (desmin)
- SAXO6 (stabilizer of axonemal microtubules 6)
- TOR2A (torsin family 2 member A)
- MT2A (metallothionein 2A)
- WNT16 (Wnt family member 16)
- NR1D1 (nuclear receptor subfamily 1 group D member 1)
- OASL (2'-5'-oligoadenylate synthetase like)
- TBX3 (T-box transcription factor 3)
- ZDHHC12 (zDHHC palmitoyltransferase 12)
- MT1E (metallothionein 1E)
- ST3GAL1 (ST3 beta-galactoside alpha-2,3-sialyltransferase 1)
- TRIM29 (tripartite motif containing 29)
- HECA (HECA ribonucleoprotein granule regulator)
- LRRC46 (leucine rich repeat containing 46)
- FGFBP1 (fibroblast growth factor binding protein 1)
- IL17RD (interleukin 17 receptor D)
- ZFP62 (ZFP62 zinc finger protein)
- TOM1L2 (target of myb1 like 2 membrane trafficking protein)
- DHRS1 (dehydrogenase/reductase 1)
- PABIR2 (PABIR family member 2)
- RTL8C (retrotransposon Gag like 8C)
- CFAP57 (cilia and flagella associated protein 57)
- RPL26 (ribosomal protein L26)
- SPATA33 (spermatogenesis associated 33)
- STMN3 (stathmin 3)
- LAMC2 (laminin subunit gamma 2)
- KITLG (KIT ligand)
- MT1X (metallothionein 1X)
- SORL1 (sortilin related receptor 1)
- GGT2P (gamma-glutamyltransferase 2, pseudogene)
- MROH6 (maestro heat like repeat family member 6)
- BBS2 (Bardet-Biedl syndrome 2)
- MIEN1 (migration and invasion enhancer 1)
- DBNL (drebrin like)
- S100A2 (S100 calcium binding protein A2)
- FAAH (fatty acid amide hydrolase)
- FBXW9 (F-box and WD repeat domain containing 9)
- SGSM1 (small G protein signaling modulator 1)
- S100A14 (S100 calcium binding protein A14)
- S100A5 (S100 calcium binding protein A5)
- TAF1D (TATA-box binding protein associated factor, RNA polymerase I subunit D)
- TCF7L2 (transcription factor 7 like 2)
- H1-6 (H1.6 linker histone, cluster member)
- ITGB4 (integrin subunit beta 4)
- LAMA5 (laminin subunit alpha 5)
- TUBD1 (tubulin delta 1)
- HAS3 (hyaluronan synthase 3)
- SPSB3 (splA/ryanodine receptor domain and SOCS box containing 3)
- SEMA3C (semaphorin 3C)
- SEZ6L2 (seizure related 6 homolog like 2)
- ADAMTS7 (ADAM metallopeptidase with thrombospondin type 1 motif 7)
- ZNF22 (zinc finger protein 22)
- TPM1 (tropomyosin 1)
- JPT1 (Jupiter microtubule associated homolog 1)
- ZBTB38 (zinc finger and BTB domain containing 38)
- CYP51A1 (cytochrome P450 family 51 subfamily A member 1)
- NOS1AP (nitric oxide synthase 1 adaptor protein)
- GABARAPL2 (GABA type A receptor associated protein like 2)
- SLC29A2 (solute carrier family 29 member 2)
- MT1L (metallothionein 1L (pseudogene))
- XDH (xanthine dehydrogenase)
- COL6A1 (collagen type VI alpha 1 chain)
- NR4A1 (nuclear receptor subfamily 4 group A member 1)
- ATXN3 (ataxin 3)
- CCDC167 (coiled-coil domain containing 167)
- IFT172 (intraflagellar transport 172)
- ZNF451 (zinc finger protein 451)
- EVI5L (ecotropic viral integration site 5 like)
- RBL2 (RB transcriptional corepressor like 2)
- HIVEP2 (HIVEP zinc finger 2)
- TLE1 (TLE family member 1, transcriptional corepressor)
- NT5E (5'-nucleotidase ecto)
- TTC3 (tetratricopeptide repeat domain 3)
- ALDH1A3 (aldehyde dehydrogenase 1 family member A3)
- CDPF1 (cysteine rich DPF motif domain containing 1)
- CYB5B (cytochrome b5 type B)
- RHBDD1 (rhomboid domain containing 1)
- ODAD2 (outer dynein arm docking complex subunit 2)
- TACO1 (translational activator of cytochrome c oxidase I)
- B2M (beta-2-microglobulin)
- DNAAF5 (dynein axonemal assembly factor 5)
- SLC25A39 (solute carrier family 25 member 39)
- NHS (NHS actin remodeling regulator)
- KBTBD6 (kelch repeat and BTB domain containing 6)
- TRIAP1 (TP53 regulated inhibitor of apoptosis 1)
- ZDHHC8 (zDHHC palmitoyltransferase 8)
- NTSR1 (neurotensin receptor 1)
- MT1F (metallothionein 1F)
- MCRIP1 (MAPK regulated corepressor interacting protein 1)
- PCSK9 (proprotein convertase subtilisin/kexin type 9)
- BAIAP2 (BAR/IMD domain containing adaptor protein 2)
- ZNF827 (zinc finger protein 827)
- PAQR4 (progestin and adipoQ receptor family member 4)
- SEMA4D (semaphorin 4D)
- ZBTB44 (zinc finger and BTB domain containing 44)
- COQ2 (coenzyme Q2, polyprenyltransferase)
- DENND5A (DENN domain containing 5A)
- ANAPC11 (anaphase promoting complex subunit 11)
- DKK1 (dickkopf Wnt signaling pathway inhibitor 1)
- ABRAXAS1 (abraxas 1, BRCA1 A complex subunit)

Gene set: Sulforaphane
Link: https://pubchem.ncbi.nlm.nih.gov/compound/5350
